# A549 LINIFANIB 100NM 24H

Organism: Homo sapiens
Source: Enrichr library Sciplex Drug Perturbation Signatures 2025
Set type: genes differentially expressed after treatment with a drug or compound
Resource: https://jaspar.elixir.no/

Up-regulated or higher (500):
ABCC2, ABHD12, ABI1, ABI2, ABTB3, ACACA, ACLY, ACTN4, ADAM10, ADD3, ADNP, AGPS, AGR2, AHSA1, AKAP1, AKR1B10, AKR1C1, AKR1C2, AKR1C3, ALDH1A1, ALDH3B1, ANKLE2, ANKRD16, ANP32A, ANXA1,
ANXA2, ANXA4, AOPEP, AP2A2, AP4E1, APRT, AREG, ARID1B, ARID4B, ARL6IP1, ARPP19, ASCC1, ASH1L, ASPH, ASPM, ATAD2, ATG7, ATP5F1B, ATRX, ATXN2, ATXN2L, B4GALT5, BACE2, BASP1, BBX,
BCAS4, BCL2L1, BLTP2, BORCS5, BRCA1, BRD1, BRI3BP, BRIP1, BUB1, BUB3, CALR, CASTOR2, CBR1, CCAR1, CCDC137, CCDC6, CCDC88A, CCDC97, CCT3, CCT7, CD109, CD151, CD320, CD81, CDC123,
CDC27, CDC42SE2, CDIN1, CDKAL1, CENPF, CENPP, CEP112, CEP128, CEP162, CEP170, CEP350, CGGBP1, CIP2A, CKAP4, CKAP5, CLIP1, CLN6, CLPTM1, CLTC, CMIP, CNIH1, CNN2, CNOT1, COP1, CREB1,
CRTAP, CSE1L, CSNK2A2, CTDSPL2, CXXC1, CYP24A1, CYRIB, DBF4B, DCAKD, DCTN4, DDX52, DDX56, DDX6, DEK, DENND5B, DENR, DHDDS, DHX9, DIAPH1, DIAPH3, DIDO1, DLGAP5, DNAJA1, DNAJA3, DNAJC5,
DNAJC7, DNAJC9, DNM2, DOCK1, DPP9, DPYD, DUT, DYNC1H1, E2F3, EDN1, EEA1, EEF1A1, EFCAB13, EGLN1, EIF3E, EIF4B, EIF4EBP1, EIF4G2, EIPR1, ELP2, ELP3, ENAH, ENO1, EPB41, EPB41L4A,
EPRS1, ERC2, ERO1A, ETFA, EVI5, FAM13B, FANCC, FANCI, FARS2, FCHSD2, FER, FGD4, FGFR1, FKBP10, FLNA, FLNB, FLYWCH1, FMNL2, FNBP1L, FOXM1, FUBP1, GABRB3, GALNT14, GALNT15, GALNT2,
GANAB, GAPDH, GAS2L3, GCC2, GCLC, GCNT2, GDI2, GPC1, GRB2, GSE1, GTF2F2, GYS1, H1-10, H2AZ1, HACD2, HECW1, HIPK2, HLTF, HMGA2, HMMR, HNRNPA2B1, HNRNPD, HPCAL1, HSP90AA1, HSPA8,
HSPD1, HSPH1, HUWE1, IARS1, ICE2, ID1, IGF2BP1, IGF2BP3, IKBIP, INO80, IQCB1, IQGAP1, IRAK1BP1, ITGA6, ITSN2, JAG1, KDM2A, KDM4C, KIAA0232, KIAA1671, KIF14, KIF18B, KIF21A, KIF22, KIF4A,
KIF5B, KNTC1, KPNA3, KPNB1, KRT18, KRT8, LAMB1, LAMC1, LAMTOR4, LARP1, LASP1, LCOR, LDAH, LDHA, LDLR, LGALS3, LGALS3BP, LIMK2, LIMS1, LIN52, LIN9, LMNA, LMNB1, LOC112694756, LPIN1,
LRIF1, LRIG1, LRIG3, LRP11, LRP8, LYPLA1, MAD1L1, MAP2K5, MAP3K13, MAPK14, MARCKS, MAST2, MASTL, MAVS, MAZ, MBNL1, MCM4, MED12, MED27, MELK, MGME1, MINK1, MKI67, MMS22L, MORC4,
MPZL1, MRC2, MRPL1, MRTFB, MSRB3, MTA3, MTPN, MTUS1, MYCBP2, MYEOV, MYO1E, MYO5C, MYOF, NAP1L4, NBAS, NCAPD2, NCOA2, NDC1, NDE1, NEDD4L, NEIL3, NETO2, NFIA, NHSL3, NIN,
NONO, NPC1, NPEPPS, NPTN, NR3C1, NRCAM, NSD2, NUFIP2, NUP107, PA2G4, PANK2, PARG, PARN, PBX1, PBX3, PCDHB16, PCM1, PDE1C, PDE3A, PFN1, PHAX, PHB1, PHKB, PHPT1, PIGS,
PKN2, PLCE1, PLOD3, PLP2, PLXNA2, POFUT3, POLA1, POLR1A, POLR1B, POTEF, PPDPF, PPP1CA, PPP1R12B, PPP4R3B, PRAG1, PRKACB, PRKAR1B, PRKDC, PRPF40A, PRRC2C, PSMD1, PSPC1, PTBP3, PTDSS1, PTGES2,
PTMS, PUM2, PUM3, PUS7, R3HDM1, RAB10, RAB33B, RACK1, RAD18, RAD51B, RAI1, RANBP2, RASSF3, RBBP4, RBBP8, RDH10, RHEB, RNF121, RNF216, RNF43, RNGTT, RPL29, RPL38, RPLP1, RPLP2,
RPS17, RPS23, RPS29, RSL24D1, RSPO3, RTN3, RUSC2, RYK, S100A10, S100PBP, SBF2, SCD, SCO1, SEC61A1, SEC62, SEC63, SELENOI, SEMA3C, SEPTIN9, SETD5, SETX, SH3PXD2A, SHKBP1, SIK3, SIL1,
SIN3A, SLC15A4, SLC23A1, SLC25A2, SLC2A13, SLC30A7, SLC35F3, SLC38A1, SLIT3, SMAD3, SMAD6, SMC3, SMC4, SPATS2, SPC25, SQLE, SRRM2, SRSF11, SRSF7, SSBP2, ST3GAL1, STIL, STIP1, STK24, STK32B,
SYT1, TANGO6, TBC1D5, TBCK, TBX18, TEAD1, TECPR1, TFDP2, TGFBRAP1, TGOLN2, THOC2, TICRR, TIGAR, TIMM17A, TIMM50, TKT, TM2D1, TM9SF3, TMCC1, TMEM117, TMEM167A, TMEM184A, TMEM97, TMPO, TNFAIP8,
TNKS2, TNPO2, TOP2A, TPI1, TPX2, TRAM1, TRAP1, TRIM33, TRIP12, TRRAP, TUBB, TXNRD1, UACA, UBA52, UBAP2L, UBB, UBE2D2, UBE2N, UBL4A, UGDH, UQCRFS1, USP15, USP34, USP37, UTP20,
UVRAG, UXS1, VCP, WDFY1, WDR62, WDR82, XPO1, XPR1, XRCC2, YES1, YY1AP1, ZC3H18, ZDHHC6, ZFC3H1, ZMYND11, ZNF142, ZNF143, ZNF280C, ZNF281, ZNF367, ZNF407, ZNF618, ZNF800, ZNF81, ZSWIM6

Down-regulated or lower (500):
ANKIB1, GNAQ, ROBO1, HIP1, MAP3K1, SINHCAF, PPP4R3A, EIF2AK2, QRICH1, BAZ2B, MYO5A, CACNA2D1, CLCN7, SCN8A, SENP5, CCNY, ST8SIA4, AURKB, MSI2, MARK3, DNM1, UTY, MYL6, TPM4, CDK13,
PDE4D, GDNF, NBEAL1, GPATCH8, COL4A5, GGNBP2, COPA, LPGAT1, PRKAG2, ATP2A2, GRN, ABTB2, TNRC6B, MLPH, RPS16, MYO18A, JMJD1C, SYNRG, HEATR5A, SANBR, FAU, TTC3, AVPI1, DIAPH2, CAPNS1,
SESTD1, NBEA, RALGAPA2, PARD3B, RABGAP1, KIAA0586, EIF2S2, URI1, ELL2, NCKAP5, PKN1, RPH3AL, GABPB1, NCOA7, PIGL, KANK1, CA12, PCED1B, FOXK1, PER2, BLVRB, PRKCSH, TCERG1, MED13L, GK5,
VPS13C, RPL19, PTPN3, CAMK1D, MMD, MGRN1, ARIH1, RPL18, CACNA1D, CAMK2N1, N4BP2L2, NFAT5, RIOK3, GRAMD1A, RASAL2, PPIB, SLC4A7, HNRNPC, NR6A1, KRT81, SPAG9, WAC, FILIP1, CUL3, ABCC3,
ZFHX3, JARID2, KANSL1, MYO19, CNNM2, ERRFI1, OLA1, POFUT1, HM13, TANC2, CDH17, RPS19, UNC5D, ADGRE5, CALD1, KLHL24, PSEN1, GRAMD1B, RBMX, CYB5B, EZR, PDLIM5, EHBP1, MORF4L1, IMMP2L,
DCP1A, EXOC6B, LTAP1, EFNA5, UBE2K, INTS6, PSD3, YWHAQ, ARHGEF28, HIPK3, UBE2H, COMMD10, ETV6, TOPBP1, PTPRM, AKT3, PRRC2B, HP1BP3, MAPKAP1, AVL9, NAA15, SLC22A23, LGALS12, PDE8A, PRPF8,
KHSRP, ZBTB7A, TAOK3, SERPINA2, CLYBL, KCNT2, CCDC92, RNF19A, ANK3, ARHGAP21, SLC35D2, ACBD6, TAGLN2, UBAP2, ARHGAP5, MYO6, ZBTB20, THRB, COL4A4, MAGI2, ANTXR1, EAPP, FAM107B, WDFY3, PAPPA,
BICC1, RPL8, TCF25, PLOD2, RNASE12, MINDY2, PLAUR, AGO3, GRIN2D, HADHA, ZCCHC7, CHORDC1, CNTN1, EIF4G3, DGKD, KMT2C, EDARADD, KDM5B, YAP1, FN1, BABAM2, PDK4, KMT5B, CTSL, PHC3,
EVA1C, GLG1, RAD9A, SMARCC1, CUX1, PLA2G4A, RPL15, ZMYND8, AUTS2, NKIRAS2, WWOX, ATXN3, ABL1, ZDHHC20, CBFB, FRMD3, SHTN1, ZZZ3, GARRE1, ASAP2, TFPI, CAMK2D, DSG2, MLLT3, CST3,
RBPMS, VSIG10, FYCO1, OPA3, ENOSF1, TMEM248, MORF4L2, NQO1, MFF, RAB1A, RBM3, LSM14A, ABCC4, ETF1, TECPR2, SAMD8, PPARG, ZBTB1, MKLN1, UNK, ARHGAP24, GPBP1L1, ZNF507, DNAAF9, UCK2,
RTN4, MCU, FCGBP, RAP1GAP2, FUBP3, SIPA1L3, GNE, DENND4C, GPC6, CEP126, MTCL1, INTS2, USP36, AAK1, OPHN1, DNAH14, ZC3H3, KIF3B, PTPRJ, PPA2, IGF1R, SETD2, MBD5, PPP4R1, SMIM14,
TMED7, P4HB, JADE1, LRMDA, GTPBP4, CHD1, DDB2, DAPK1, LRRFIP2, UBA2, OSMR, NOVA1, TACC1, MUC5AC, PCDH9, LUC7L, RGS17, DSTN, GPX2, ITCH, ITFG1, TMF1, ZFYVE28, ERMP1, SUMF1,
HDAC8, TGFBI, GPHN, DDX46, BAIAP2L1, RARRES1, DHTKD1, SFPQ, NPAS2, RBM39, AK1, ZNF33A, NCEH1, IGFBP3, PTPRF, FNDC3B, NAP1L1, SCAMP1, C5AR1, TATDN1, VMP1, LRP12, CYSTM1, HNRNPUL1, SEZ6L2,
EBPL, ATP8B1, TOM1L1, BMPR1B, FOSL1, LHFPL2, GABARAPL1, PRKCA, MUC5B, SHANK2, MLXIP, NRP1, PDGFD, FGA, CYTH1, DOCK5, ANKRD23, TTC28, KIF13A, FLOT1, CTNNBL1, ALDH2, ALDH3A1, GPR39, PPP1R9A,
NCBP3, DOP1B, GPCPD1, RMND5A, AKAP12, SHLD1, RAP1B, SAV1, FOXP1, GPRC5A, ANKRD27, ZFAND6, SYAP1, PDZD8, RIN2, EML4, PIGU, CFH, ANKRD26, PHF21A, KYNU, RPS9, PLSCR4, ZZEF1, TPCN1,
BSG, FRMD4A, SLC25A13, METTL8, GALM, SPATA6L, TMC5, SLC12A2, KIFC3, DICER1, MUSK, PUM1, LITAF, STRN, ROCK2, NRG2, GCNT3, PTGR1, NOL10, SERPINE1, R3HDM2, GOLGA2, BICRAL, FNDC3A, TMTC4,
AHCYL2, CCDC91, NCOA3, DYM, BRD4, EVL, STRN3, HSP90B1, SPNS1, ICE1, NCOR1, RALY, CPEB4, ARHGAP12, TIMP1, RAPH1, SMG6, PICALM, CNTNAP3B, SPPL2A, CTBP2, CP, KIAA0319, ASTN2, TEAD4,
LPP, INVS, SNX29, PSME4, ZBTB4, NCOA1, PHACTR4, COL4A6, VPS54, PTK2, MTHFD1L, CHD9, NCOR2, MICU2, CSTPP1, ESYT2, ARHGAP26, XPOT, ARHGAP32, ITGA3, RPL28, DDX27, PDE10A, PHYKPL, FOXO1,
HECTD4, TMOD3, RERE, MRPL13, SVIL, RPS11, CDC42BPA, SSH2, RBM47, KIAA1549, RBM6, TGFBR2, TOGARAM1, PIGB, TP63, SEC31A, TMEM165, TSG101, NR4A1, FHIT, DENND4A, CRTC3, PDE8B, NUP153, RHPN2,
IGF2BP2, SLC45A4, TLK2, GRID1, NR5A2, AXL, GULP1, ANKS1A, THSD4, SOS2, ASCC3, NRG1, MAP3K20, TPM1, PSMF1, TC2N, CD44, NTN4, TM4SF1, UBE3C, BCAS3, MGAT5, DGLUCY, PVR, PRPF39
